Organism: Homo sapiens
Source: Harmonizome dataset LINCS L1000 CMAP Signatures of Differentially Expressed Genes for Small Molecules
Set type: small molecule perturbation
Association: gene-small molecule associations by differential expression of gene following small molecule perturbation
Measurement: gene expression by L1000 assay

Increased expression (61):
- SPON2 (spondin 2)
- DHRS3 (dehydrogenase/reductase 3)
- DCN (decorin)
- THBS2 (thrombospondin 2)
- CAPG (capping actin protein, gelsolin like)
- CD9 (CD9 molecule)
- LUM (lumican)
- MKNK1 (MAPK interacting serine/threonine kinase 1)
- PCK1 (phosphoenolpyruvate carboxykinase 1)
- PCK2 (phosphoenolpyruvate carboxykinase 2, mitochondrial)
- CALM3 (calmodulin 3)
- VAMP1 (vesicle associated membrane protein 1)
- SULF1 (sulfatase 1)
- VTCN1 (V-set domain containing T cell activation inhibitor 1)
- NT5E (5'-nucleotidase ecto)
- SAT1 (spermidine/spermine N1-acetyltransferase 1)
- WNT5A (Wnt family member 5A)
- DSP (desmoplakin)
- KRT19 (keratin 19)
- TSC22D3 (TSC22 domain family member 3)
- MMP9 (matrix metallopeptidase 9)
- IL1R1 (interleukin 1 receptor type 1)
- MMP12 (matrix metallopeptidase 12)
- 1060P11.3
- PLAU (plasminogen activator, urokinase)
- UBE2L6 (ubiquitin conjugating enzyme E2 L6)
- LOXL1 (lysyl oxidase like 1)
- PLPP3 (phospholipid phosphatase 3)
- S100P (S100 calcium binding protein P)
- PXDN (peroxidasin)
- SLC14A1 (solute carrier family 14 member 1 (Kidd blood group))
- BEX4 (brain expressed X-linked 4)
- SERPINF1 (serpin family F member 1)
- PTN (pleiotrophin)
- FHL1 (four and a half LIM domains 1)
- TFAP2A (transcription factor AP-2 alpha)
- ATF3 (activating transcription factor 3)
- LGALS1 (galectin 1)
- FHOD3 (formin homology 2 domain containing 3)
- GPNMB (glycoprotein nmb)
- PHKG2 (phosphorylase kinase catalytic subunit gamma 2)
- MME (membrane metalloendopeptidase)
- CDC50B (cell division cycle 50 P4-ATPase accessory subunit B)
- ISG15 (ISG15 ubiquitin like modifier)
- CD74 (CD74 molecule)
- COL1A2 (collagen type I alpha 2 chain)
- G0S2 (G0/G1 switch 2)
- LAMP3 (lysosome associated membrane protein 3)
- HSD17B6 (hydroxysteroid 17-beta dehydrogenase 6)
- IGFBP5 (insulin like growth factor binding protein 5)
- STC2 (stanniocalcin 2)
- CA4 (carbonic anhydrase 4)
- CSNK2A2 (casein kinase 2 alpha 2)
- NUPR1 (nuclear protein 1, transcriptional regulator)
- NIBAN1 (niban apoptosis regulator 1)
- DDIT4 (DNA damage inducible transcript 4)
- TMSB15A (thymosin beta 15A)
- GAS6 (growth arrest specific 6)
- COL4A5 (collagen type IV alpha 5 chain)
- ADCY9 (adenylate cyclase 9)
- TIMP2 (TIMP metallopeptidase inhibitor 2)

Decreased expression (56):
- CD59 (CD59 molecule (CD59 blood group))
- IGKC (immunoglobulin kappa constant)
- NUP98 (nucleoporin 98 and 96 precursor)
- CYTL1 (cytokine like 1)
- TSPAN3 (tetraspanin 3)
- PROM1 (prominin 1)
- MAPK13 (mitogen-activated protein kinase 13)
- HSPA1A (heat shock protein family A (Hsp70) member 1A)
- IGKV1-5 (immunoglobulin kappa variable 1-5)
- TPD52 (tumor protein D52)
- CDC42 (cell division cycle 42)
- RFK (riboflavin kinase)
- TRAPPC3 (trafficking protein particle complex subunit 3)
- PRSS3 (serine protease 3)
- TGFBR2 (transforming growth factor beta receptor 2)
- MARCKSL1 (MARCKS like 1)
- GSTP1 (glutathione S-transferase pi 1)
- VDAC1 (voltage dependent anion channel 1)
- TM4SF1 (transmembrane 4 L six family member 1)
- CXCL13 (C-X-C motif chemokine ligand 13)
- JPT1 (Jupiter microtubule associated homolog 1)
- AK1 (adenylate kinase 1)
- RBMS1 (RNA binding motif single stranded interacting protein 1)
- NAP1L1 (nucleosome assembly protein 1 like 1)
- DYNLL1 (dynein light chain LC8-type 1)
- FGFR4 (fibroblast growth factor receptor 4)
- LAPTM4B (lysosomal protein transmembrane 4 beta)
- IGL (immunoglobulin lambda locus)
- UBE2S (ubiquitin conjugating enzyme E2 S)
- DNAJA1 (DnaJ heat shock protein family (Hsp40) member A1)
- FABP7 (fatty acid binding protein 7)
- HSPA8 (heat shock protein family A (Hsp70) member 8)
- FAM30A (family with sequence similarity 30 member A)
- RPL36 (ribosomal protein L36)
- PEBP1 (phosphatidylethanolamine binding protein 1)
- MET (MET proto-oncogene, receptor tyrosine kinase)
- CSK (C-terminal Src kinase)
- CSRP1 (cysteine and glycine rich protein 1)
- RPL37A (ribosomal protein L37a)
- SNRPF (small nuclear ribonucleoprotein polypeptide F)
- HSPH1 (heat shock protein family H (Hsp110) member 1)
- CKS2 (CDC28 protein kinase regulatory subunit 2)
- HMGCS1 (3-hydroxy-3-methylglutaryl-CoA synthase 1)
- ALDH1A1 (aldehyde dehydrogenase 1 family member A1)
- AKR1B10 (aldo-keto reductase family 1 member B10)
- ACLY (ATP citrate lyase)
- FOLR1 (folate receptor alpha)
- DNAJB1 (DnaJ heat shock protein family (Hsp40) member B1)
- TSPAN8 (tetraspanin 8)
- CXCL12 (C-X-C motif chemokine ligand 12)
- FABP5 (fatty acid binding protein 5)
- GLS (glutaminase)
- PLK1 (polo like kinase 1)
- ZC3H13 (zinc finger CCCH-type containing 13)
- UBE2E3 (ubiquitin conjugating enzyme E2 E3)
- IGLV2-23 (immunoglobulin lambda variable 2-23)

Gene list: BRD-K64642496_-666_SW948_6.0_h_40.0_um
